Organism: Homo sapiens
Source: Enrichr library Gene Perturbations from GEO
Set type: genes differentially expressed after knockdown, knockout, mutation or overexpression of the named gene
Resource: http://www.ncbi.nlm.nih.gov/geo/

Up-regulated or higher (292):
FLNC, PIGY, SLC25A4, TMEM14B, TMEM256, COQ2, TOMM6, CCN1, SRSF9, OSTC, ELOVL5, HSPH1, PRDX3, CEBPB, PGM1, GTPBP4, TARBP2, NOC3L, PPA1, KIF20B, RPL31, ACAT1, COX7B, CEP55, TGM2,
DUSP23, EFEMP1, RPS3A, VPS26A, REXO2, TMEM123, HLA-H, PLIN3, RPSAP9, SAA2, IFNGR2, RPL17, TFPI2, FKBP5, ARL2, IFITM3, KRT81, HSPA7, ASAP3, SPIRE2, SLC25A39, CSNK2B, RBIS, DMBT1, B4GALT5,
LAMB1, RPS11, RPL30, GHITM, PPP1R14B, GTPBP6, ROMO1, HEBP2, SLC16A3, FLJ43681, PGRMC2, GSTK1, BRI3, FAU, EEF1A2, MT1X, PRDX5, CCND3, PCMT1, IGFBP4, AVPI1, TMEM131, ERRFI1, NDUFB8, RPS25,
ATP5PB, GOLPH3, HINT1, SSBP1, CUTA, CNN3, PGK1, FPR1, ITGB1, RPS15, ISG15, SNAI2, MAPK13, PEBP1, PIN1, LAPTM4B, HACD1, MYH10, RPS8, PDHB, SFT2D1, AKR1B1, NARS1, NR3C1, RPL36,
NME1-NME2, HES4, C8orf76, UHRF1, DPYSL2, SOD1, KANSL3, HERC5, CALM2, LGALS1, STMN3, ASAP1, SRPK1, LDHA, CISD1, BMI1, PHB1, TMA7, CPNE3, MICOS13, CCT8, RPL41, DKK1, COX7C, GDI2,
PRICKLE4, NONO, CHST15, DRAP1, THBS1, MSRB2, MAD2L1, KHDRBS1, UQCRH, MDH2, PRCP, NDUFS5, STAMBPL1, RHEB, RPL3, EEF2, DNAJB1, EIF2S3, IFI44, RPL11, MYL6, UBB, HMGN4, PMPCB, OAZ1,
ATP5F1C, B2M, SELENOF, ZMPSTE24, GSTO1, DDX21, SLC66A2, DECR1, H2AZ1, XPNPEP1, EIF4A2, OAF, RPL13AP5, ATP5F1A, TMEM14C, NME1, CDC37, TRMT112, ATP5MF, HTRA1, SCARB2, RPS13, HSPA8, BNIP3, CFL1,
TMEM158, HSPA1A, NUDT5, MSLN, SAP30, COX6C, MT1F, TUBA1A, CAP1, COX8A, HLA-B, EIF3E, GNG11, HLA-A, ADCY3, RPL19P12, EIF4A1, MTCH1, ACTG1, ATP5PO, COMMD3, MRPL13, SLC25A6, SCOC, SUZ12,
SDAD1, PSME1, HSPB1, RBBP7, CAMLG, COX5B, LY6E, KYNU, SLC20A1, DCUN1D5, PLAAT4, PSMB1, MTPN, GLO1, TMEM147, RPS28, LOC644936, NNMT, GPX4, TUBA1B, PON2, DDIT4, ATP6V1F, IRX3, SAT1,
ATP6V1G1, MKRN1, AHCY, RPL19, FUCA1, RPS4X, TMEM59, TIMP1, IFIT2, RPL23AP64, IER3, HSPA6, GSTP1, MYC, CKS2, HSPA1B, EMP1, ATP6AP2, HSP90AA1, UQCRQ, MRPS6, ATP5MG, GLRX5, NDUFB2, S100A4,
COX7A2, TMEM126B, SNX3, LCP1, RPUSD4, ACLY, RPL38, BUB3, ATP5F1B, PSMB3, RPLP1, DYNLL1, RPL23, MTERF3, CYP1B1, MTDH, PITX1, GLRX3, AP1S2, PRNP, IFITM2, LOXL4, PSMG1, NUP205, PTMA,
MIF, TYMS, JTB, NDUFS8, PLAC8, ADM, UQCRHL, RPL27, DNMT1, GALK1, BST2, ACSL1, IFIT1, SUMO3, CCNA2, AASDHPPT, NDRG1

Down-regulated or lower (308):
AARS1, ACAT2, ACO1, ACSL3, ACTB, ADGRF5, ADORA2B, ADRB2, ADRM1, ADSL, AHNAK, AIF1L, AIMP2, AIRE, AKR1D1, ALCAM, ALDH9A1, ALPP, ANGPTL4, ANXA1, ANXA2, ANXA2P1, ANXA3, AOC4P, ARHGDIB,
ARL6IP5, ARPC5, ASPSCR1, ATF4, ATIC, ATP6V1D, AXL, BCL2L1, BCYRN1, BLZF1, BMS1P1, BZW2, CAVIN1, CAVIN2, CCL20, CCN2, CCND1, CCR6, CD151, CD55, CD99L2, CDAN1, CDC16, CDC20, CHIC2,
CHLSN, CIRBP, CLDN1, CLIC1, COL8A1, CORO1C, CPVL, CSTF2, CTNNA1, DAPP1, DAZAP2, DCAF13, DCBLD2, DDX1, DDX39A, DIAPH1, DKC1, DNAJB11, DOCK11, DPY19L1, DSTN, DUSP1, DUSP6, DYNC1H1, EBNA1BP2,
EDN1, EEF1A1, EIF1, EIF3D, EIF4G2, EIF6, ENO1, EPAS1, EPB41L3, EPDR1, ERAP2, ESYT2, EZR, F2RL1, FAF2, FAM177A1, FAM20B, FAM50A, FARSB, FASN, FDFT1, FH, FJX1, FKTN, FLNB,
FNBP1, FOXQ1, FSCN1, FTH1P3, FTL, GABPB2, GALC, GAPDH, GARS1, GLRX, GLTP, GNB1, GOLGA6L6, H1-2, H2BC12, H4C3, HCFC1, HDAC1, HEXB, HGS, HJURP, HMGCR, HMGCS1, HNRNPA0, HPCAL1,
IGFBP7, IL13RA1, IL18, IRS2, ITGA5, ITPK1-AS1, KLF2, KRT7, KRTCAP2, LAGE3, LAMA5, LAMC1, LASP1, LDHB, LILRB3, LIMCH1, LOC729603, LPAR1, LRRC74BNL, LSM4, MAMDC2, MAOA, MAPKAPK3, MARCHF4, MAT2A,
MED6, MFGE8, MMGT1, MMP1, MPRIP, MRPS10, MSH3, MSN, MT1A, MT2A, MTARC1, MYH9, MYOF, NCEH1, NDUFV2, NFE2L3, NIBAN2, NOP53, NOP56, NPC2, NQO1, NSDHL, NT5E, NUCB1, NUCKS1,
NUCLEOLIN, ODC1, ORC6, OXSR1, PABPC1, PAK2, PCBP1, PEA15, PEG10, PGM5, PHGDH, PLAT, PLD5, PLIN2, PLS3, PNMA1, PNPT1, POLE4, PPARG, PPME1, PRKCA, PRPF3, PSAP, PSMC1, PSMD2,
PSMD4, PTBP3, PTK2, PTPN1, PTPN11, PTTG1IP, PUF60, PXDN, PYGB, RAB11FIP1, RAB40C, RAC1, RACK1, RAMP2-AS1, REEP5, RGCC, RGS2, RHOB, RING1, RN7SL1, RND3, ROCK2, RPL12, RPL13A, RPL14,
RPL18, RPL18A, RPL24, RPL37A, RPL39, RPL4, RPL7L1, RPL8, RPLP2, RPP21, RPS10, RPS12, RPS16, RPS20, RPS3, RRP7BP, RSL24D1, RTF2, RTN4, S100A10, S100P, SCD, SCNN1A, SEPTIN9, SERPINE1,
SERPINE2, SF3B4, SFTA1P, SHCBP1, SLC25A51, SLC38A2, SLC7A5, SLC7A5P2, SNAR-A1, SPANXA2, SPINT2, SPIRE1, SPRED1, SQSTM1, SRSF2, SRSF5, SRSF6, SRXN1, STOM, SUPT16H, TALDO1, TCAF1, TENT5C, TFRC, TGFBR2,
TIPARP, TKT, TM4SF1, TMCO1, TMEM258, TNFRSF21, TNIP1, TOMM20, TOMM40, TRAM2, TST, TUBB4B, TUFT1, TUG1, TXN, TXNRD1, UBC, UBXN1, USB1, VAMP8, VCF1, VDAC3, VIM, VIPR1, VPS37C,
WDR1, XPNPEP3, XTBD1, YBX3, ZFP36L1, ZNF486, ZNF674, ZNF876P

Gene set: TARBP2 OE human GSE56948 sample 823
Study: GSE56948
